Gene set: phentolamine-2362
Species: Homo sapiens
Database: Harmonizome dataset CMAP Signatures of Differentially Expressed Genes for Small Molecules
Set type: small molecule perturbation
Association: gene-small molecule associations by differential expression of gene following small molecule perturbation
Measurement: gene expression by microarray

Increased expression (98):
KCTD13, SRSF7, RCAN1, HFE, ACO2, DXO, ARL4C, BCL2, CA1, CCL27, EHBP1L1, ALDOB, USB1, C1orf21, RASGRP2, HOXA10, FSCN3, TMPRSS15, MYL4, GNS, RYK, LINC00115, DBN1, PRSS12, EMC1,
NEBL, OASL, UGCG, WWP2, CPNE7, SEMA4G, LARP7, COMT, H1-6, OGT, PMCHL1, CTRL, LIMD2, RNF122, GRIK5, RUFY3, PAX2, CDC42BPA, UBE2I, KLHL22, IGLL3P, RAB11FIP5, OSBPL10, SPRED2, PAIP2B,
B4GALT7, INPP5K, KLK2, TTLL4, RTEL1, PRKAR2A, CYP2A6, SLC7A8, PQBP1, TTC23, RALGPS1, TRAPPC9, IGFBP5, SH3BP5, CYP3A5, BAAT, HUWE1, MMP14, AKT2, FBN1, SIGLEC8, TRA, DNAJA4, CABP2, TPMT,
NXF2, SIT1, AKR1C1, AQP4, BHMT2, SPOCK3, GH1, TNS2, CDKN1A, WNT6, RHOBTB3, REST, PDE4DIP, MGLL, LAMB4, GSDMD, MINDY1, CD7, FOXRED2, SPN, CDH2, FLJ11292, GABRB2

Decreased expression (97):
FKBPL, HAUS6, PBX3, MILR1, NCKAP1L, ACP3, RPUSD2, SND1-IT1, RPS6KA4, PCYOX1, PLS1, STAG3L1, CLSPN, XRCC2, ATAD2B, DDX31, SNIP1, ZNF529, DAPP1, PTER, RFWD3, ASF1B, ZNF227, ANKS1A, ZNF652,
FANCE, NINJ1, MKNK2, CDC37L1, LMAN2L, FAAP24, EEF2KMT, PLGRKT, ZNF611, KIN, ZNF430, GMPPA, CTSD, PDZD8, SLC29A3, EPHX1, ZSCAN16, ABHD18, ACAD10, ANP32A-IT1, DBF4B, AGO2, ZNF586, SUZ12P1, PLA2G12A,
SKA1, CEL, APOL6, CMTR1, DCLRE1A, AGPAT3, DTWD1, ZNF33B, PMCH, SFT2D2, PIGH, DHX57, TTBK2, GPR183, SLC27A5, CARD9, MECR, FBXL6, TMEM183A, CILK1, TRMT2B, FKBP14, ATP6V0E2, ALPK1, LRRC37A3,
BAHCC1, CLDN15, CENPB, ACO1, OCEL1, CD1D, TPCN1, USP19, LRRC42, CCP110, RAB11FIP1, ENAH, PHACTR4, SLC10A3, MAPK3, GUSBP3, DAAM1, TAOK1, ACTR8, RASA2, PRRG4, CD151
